Gene set: meclocycline-1341
Species: Homo sapiens
Database: Harmonizome dataset CMAP Signatures of Differentially Expressed Genes for Small Molecules
Set type: small molecule perturbation
Association: gene-small molecule associations by differential expression of gene following small molecule perturbation
Measurement: gene expression by microarray

Increased expression (99):
ABAT, ADGB, AKAP13, ALDH2, ALDH6A1, AP4S1, ASB8, ATP6V1C1, BACH1, BAHCC1, BBS7, BBS9, BRAF, CACTIN, CCDC22, CCSER2, CILK1, CLEC16A, CPT1A, CYB561, DBT, DESI2, DLG4, DLGAP4, DTNA,
DUSP3, EIF5, EXOC7, FUT6, FUT8, GLYR1, GPR19, GPR27, HIF1AN, HTATIP2, ICAM4, IDS, IGL, IL13RA1, ITPR2, JUND, KATNB1, KCNK5, KCNMB1, KIF3C, KLF2, KRAS, LAMP1, LMNA, LZTR1,
MAP2K7, MAPK14, MBTPS1, MED27, MFAP3, MSL3, MT1HL1, N4BP2L2, NCS1, NLRP3, NMT1, OGG1, OR7E156P, PAFAH2, PDGFD, PIK3CD, PSEN1, PSPH, PTBP3, PTK2B, RAB3IL1, RAB6A, RANBP10, RIPK2, RTL10,
SCAI, SCAPER, SCARB1, SEMA4C, SERPINI2, SNTB1, SP110, SRR, SS18, STAT5A, TEDC2, TLR8, TRMT61A, TSC22D3, TSC22D4, UBE2B, UBE2D4, VCPIP1, WSB1, ZBTB20, ZFTRAF1, ZNF580, ZNF609, ZSCAN16

Decreased expression (99):
- ABCF3 (ATP binding cassette subfamily F member 3)
- ABT1 (activator of basal transcription 1)
- ADGRA3 (adhesion G protein-coupled receptor A3)
- AHDC1 (AT-hook DNA binding motif containing 1)
- AIM2 (absent in melanoma 2)
- ASAP1-IT1 (ASAP1 intronic transcript 1)
- ATP6V0E2 (ATPase H+ transporting V0 subunit e2)
- BICRA (BRD4 interacting chromatin remodeling complex associated protein)
- BPNT2 (3'(2'), 5'-bisphosphate nucleotidase 2)
- BTBD18 (BTB domain containing 18)
- C1orf21 (chromosome 1 open reading frame 21)
- C2CD2 (C2 calcium dependent domain containing 2)
- CA5BP1 (carbonic anhydrase 5B pseudogene 1)
- CBL (Cbl proto-oncogene)
- CCNA1 (cyclin A1)
- CD1D (CD1d molecule)
- CHRNA5 (cholinergic receptor nicotinic alpha 5 subunit)
- CLSPN (claspin)
- COPS7B (COP9 signalosome subunit 7B)
- CPPED1 (calcineurin like phosphoesterase domain containing 1)
- CRADD (CARD and death domain containing adaptor protein)
- CTSH (cathepsin H)
- DCPS (decapping enzyme, scavenger)
- DOLPP1 (dolichyldiphosphatase 1)
- DUS1L (dihydrouridine synthase 1 like)
- DUSP5 (dual specificity phosphatase 5)
- DVL1 (dishevelled segment polarity protein 1)
- DYM (dymeclin)
- DYNC2H1 (dynein cytoplasmic 2 heavy chain 1)
- DYRK3 (dual specificity tyrosine phosphorylation regulated kinase 3)
- EEF2KMT (eukaryotic elongation factor 2 lysine methyltransferase)
- ELP6 (elongator acetyltransferase complex subunit 6)
- FAM174C (family with sequence similarity 174 member C)
- FBXO46 (F-box protein 46)
- FOSL1 (FOS like 1, AP-1 transcription factor subunit)
- GLTP (glycolipid transfer protein)
- GPALPP1 (GPALPP motifs containing 1)
- GRAMD1B (GRAM domain containing 1B)
- H4C11 (H4 clustered histone 11)
- HYAL3 (hyaluronidase 3)
- INF2 (inverted formin 2)
- IRAK4 (interleukin 1 receptor associated kinase 4)
- IRF7 (interferon regulatory factor 7)
- JRKL (JRK like)
- KPTN (kaptin, actin binding protein)
- LIMD2 (LIM domain containing 2)
- MAFB (MAF bZIP transcription factor B)
- MANF (mesencephalic astrocyte derived neurotrophic factor)
- MAPK3 (mitogen-activated protein kinase 3)
- MARCKSL1 (MARCKS like 1)
- MCRS1 (microspherule protein 1)
- MICAL1 (microtubule associated monooxygenase, calponin and LIM domain containing 1)
- MRGBP (MRG domain binding protein)
- MRPL44 (mitochondrial ribosomal protein L44)
- MRPS34 (mitochondrial ribosomal protein S34)
- NMB (neuromedin B)
- NOL6 (nucleolar protein 6)
- NPFFR1 (neuropeptide FF receptor 1)
- NR1D2 (nuclear receptor subfamily 1 group D member 2)
- NTHL1 (nth like DNA glycosylase 1)
- NTSR1 (neurotensin receptor 1)
- NUBP1 (NUBP iron-sulfur cluster assembly factor 1, cytosolic)
- PAFAH1B3 (platelet activating factor acetylhydrolase 1b catalytic subunit 3)
- PARP16 (poly(ADP-ribose) polymerase family member 16)
- PHACTR1 (phosphatase and actin regulator 1)
- PIDD1 (p53-induced death domain protein 1)
- PITPNM1 (phosphatidylinositol transfer protein membrane associated 1)
- PNPLA6 (patatin like domain 6, lysophospholipase)
- PPDPF (pancreatic progenitor cell differentiation and proliferation factor)
- PRDM13 (PR/SET domain 13)
- PRRC1 (proline rich coiled-coil 1)
- PSENEN (presenilin enhancer, gamma-secretase subunit)
- PSKH1 (protein serine kinase H1)
- PUS3 (pseudouridine synthase 3)
- PYCR1 (pyrroline-5-carboxylate reductase 1)
- RFNG (RFNG O-fucosylpeptide 3-beta-N-acetylglucosaminyltransferase)
- RIPK1 (receptor interacting serine/threonine kinase 1)
- RNF122 (ring finger protein 122)
- RNF126P1 (ring finger protein 126 pseudogene 1)
- RNF7 (ring finger protein 7)
- SERPINE2 (serpin family E member 2)
- SLC25A22 (solute carrier family 25 member 22)
- SLCO4A1 (solute carrier organic anion transporter family member 4A1)
- SMPD2 (sphingomyelin phosphodiesterase 2)
- SMYD5 (SMYD family member 5)
- SNHG20 (small nucleolar RNA host gene 20)
- SNIP1 (Smad nuclear interacting protein 1)
- STAG3 (STAG3 cohesin complex component)
- STK16 (serine/threonine kinase 16)
- SYNJ2BP (synaptojanin 2 binding protein)
- TCTN2 (tectonic family member 2)
- THBS3 (thrombospondin 3)
- THEM6 (thioesterase superfamily member 6)
- TINF2 (TERF1 interacting nuclear factor 2)
- TMEM177 (transmembrane protein 177)
- TMEM184B (transmembrane protein 184B)
- TUBA3C (tubulin alpha 3c)
- UNG (uracil DNA glycosylase)
- ZW10 (zw10 kinetochore protein)
